Organism: Homo sapiens
Source: CM4AI KOLF21J CRISPRi Gene Perturbation Atlas, Harmonizome

Up-regulated genes (238):
ACAD8, ACKR2, ACSL5, ADH1B, AMH, ANKRD36, ARHGAP15, ARHGAP40, ARMCX5-GPRASP2, ARMH2, ART1, BFSP2, BMX, BTG4, C14orf93, C1orf162, C1orf50, C2orf66, C3orf80, C4orf17, CAMK2B, CAMLG, CATSPERZ, CCDC13, CCDC159,
CCDC38, CCDC87, CCT8, CD2AP, CD5, CDK14, CDKN2B, CFAP206, CFHR3, CFHR5, CFI, CHRND, CHRNG, CHST5, CIBAR2, CIMAP1D, CLDN23, CLEC14A, COL15A1, COMMD2, CPLX1, CPSF4L, CRYGB, CRYGN, CSAG3,
CWH43, CXCL16, CYP27B1, CYP2A6, DAW1, DHRS11, DIO1, DMTN, DNAH8, DOK2, DUSP4, DYNLRB1, EDAR, EFCAB3, EMX2, EXOC3L4, FAM135B, FAM161B, FAM229A, FAM240C, FLRT3, GABRD, GABRR3, GADL1, GAL,
GALNT2, GBP6, GDF6, GLOD4, GOLGA8N, GRWD1, GTF2H3, H2BC7, HAGH, HES7, HLA-DPA1, HMGCS2, HNRNPA1, HOATZ, IBSP, ICAM4, IDO2, IDUA, IGSF1, IPO7, IRF5, ISM2, ITGAL, ITGB2, KATNAL2,
KLF4, KLK2, KRABD2, LPAR5, LRRC71, MAPK10, MAPK8IP2, MEIS1, MICALL2, MS4A12, MTARC1, MYF6, MYO19, MYPN, NFE2, NHLRC1, NIPSNAP1, NKPD1, NLRP7, NPIPA3, NPPA, NPR2, NR1H4, NT5C1B, NUDT15,
NUTM2A, NXPE4, OAZ3, ODC1, OFD1, OLIG1, OR2AJ1, OR52L1, OR52N2, OSBP, OSGEPL1, OXER1, P2RY13, PCDHAC2, PCDHGC3, PDIA2, PEAR1, PHOX2A, PIGO, PLIN4, PMCH, POTEI, PRKAR1A, PRR35, PSCA,
PSG9, PSMC2, PTH, PTPRC, PTTG2, RAB9A, RAET1E, RASGEF1A, RBBP8NL, RBP4, RHEB, RORC, RPA4, RPL27, RPS10, RPS2, RPS9, RREB1, RSPH10B2, RTL9, RTN4RL1, S100A5, S100B, SCRT2, SDSL,
SERPINC1, SGSM2, SH2D7, SH3RF2, SHISA8, SLC12A5, SLC15A5, SLC22A7, SLC25A41, SLCO2B1, SOCS2, SPAAR, SPACA5, SPAG6, SPATA31H1, SPI1, STYX, SUMO2, SYCP1, TAF7L, TAGLN, TAL2, TBC1D21, TBC1D3I, TBX1,
TCP11, TCP11L2, TEKT4, THRSP, TM4SF19, TMCO6, TMEM181, TMEM184A, TMEM217, TMEM220, TMSB15C, TNFSF14, TNK2, TPPP2, TRPM5, TSPAN8, TSSK6, TTC16, UPB1, USP53, VPS37D, WFDC6, XCL1, ZAR1L, ZBTB16,
ZC3H11B, ZFP92, ZMYND15, ZNF354A, ZNF41, ZNF436, ZNF48, ZNF518B, ZNF551, ZNF578, ZNF606, ZNF705B, ZNF804A

Silenced gene: SLC25A5
